Organism: Homo sapiens
Source: Enrichr library LINCS L1000 Chem Pert Consensus Sigs
Set type: genes differentially expressed after treatment with a drug or compound
Resource: https://maayanlab.cloud/sigcom-lincs/#/Download

Up-regulated or higher (248):
ATF5 C1S NOL11 AURKA LUM IARS2 PTCH1 FBXO11 KRT7 FANCI TRMT112 ZNF512B PLPPR1 IRS1 MEIS2 MMP9 PTGIS DDX39A GATA2 LGALS2 IPO13 ATP6V0A4 COL4A5 COL4A6 PDGFC
ERGIC2 CYP27B1 BEX3 M6PR SNX13 TMEM158 CPE LAMB1 SMARCA1 EMC7 AKAP1 GINS1 PARP2 BANF1 PTGER3 TNC HOXC6 CCR2 CKB TEX2 RRP15 LGR4 GALNT11 NOP16 E2F8
NDUFB2 LTB CALM3 CCND2 CCNB2 BAD MRPL58 CLIC4 OAT CIAO3 TMEM87A F5 CNIH4 NUP85 TACC3 GEMIN4 CST6 SPARC DTL MCM6 ITGA4 FERMT1 SERPINE2 GATA3 MRTO4
CAV1 ADO MRPL16 GNAS GOLGA8A COG2 PALLD ALDH1A2 CCNA2 GLIPR1 TOP2A LMO2 DBF4 POLA2 MAT2A EXOSC4 SCPEP1 PEX11A FZD7 MFAP5 DUS1L MSLN NAT1 ROGDI SELENOT
TMA7 CDC42EP3 UBE3C SULT1E1 NUFIP1 LIMS1 MICAL2 PODXL NOP56 TMEM126B SAMD4A CCDC47 KIF14 PRPF19 TIMM8B DNAJA1 ZMPSTE24 NACC2 CXCL10 NOP2 ZWINT PIK3CA CDC20 SPR TRIM14
RAD51AP1 RRM2 ARL6IP5 NCAPH WT1 DPYSL3 BCHE TOX3 AMIGO2 ITM2A CALD1 KIF5C PBX1 TMEM45A MXRA5 IMP3 ASPN FEN1 CCL19 ESR1 EED CDCA3 VCAN KIF23 NCAPD2
PRKCA COL5A2 SRSF7 GTPBP8 EIF5B GUCY1A1 MGP ADAMDEC1 FILIP1L NXT1 ZBTB38 CXCL9 MECOM ST6GAL1 SPINK1 TCEAL9 FJX1 ASF1B MRPL17 NME3 MPO IFRD2 NVL GPR20 PLN
USP7 GPRC5B SHCBP1 INAVA CTPS1 DPYD LMO4 FBXO28 MAF DEGS1 PLSCR3 WDR74 GANAB DNAJA3 TSEN2 MRPS7 CDC25A CDCA8 GBP2 IL27RA CAPN2 FAM162A TNIK CCDC86 NPTN
MIS18A GREM1 ATP6V1D EPS8 TNFSF10 BIRC5 MAP7 SFRP1 GIMAP6 VPS28 GBP1 NUAK1 C1R DDX47 PER3 EMP3 UNC50 SH3BGRL PSMA4 CCNE2 PLAAT3 CXCL11 STAG3 GMNN HOXA10
CROT RXRA SLC39A14 DUT TOR1A PCNA TIMP1 SULF1 IQGAP2 CNN3 SEPHS1 CHIT1 PLAAT4 CDC7 DSG2 POLR3K LRIG1 THBS1 GSAP CD44 FGFR2 MOK COIL

Down-regulated or lower (246):
ABCA8, ABHD3, ABHD4, ACADL, ACKR1, ACTA1, ADGRG2, ADIRF, AGT, AKAP12, AKR1C1, AKR1C2, AKR1C3, ANKRD28, AP2A2, APBB1IP, APOD, ASNS, ATF3, ATF4, ATP1A2, ATP8A1, BAG3, BCL3, BIN1,
BLVRB, BSG, C1QA, C1QB, CALCA, CALML3, CASP7, CAVIN2, CBLB, CBS, CCNG2, CD163, CD36, CD55, CDK6, CDKN1A, CEMIP, CFD, CHI3L1, CLDN5, COL9A3, COXFA4L2, CRABP1, CRK, CRYAB,
CTH, CXCL14, CXCL5, CXCL8, CYB5A, CYBA, CYFIP2, DDIT3, DDIT4, DHRS2, DNTT, DSP, DSTN, DUSP5, DYNC1H1, DYRK3, E2F2, EDNRB, ELF3, ELN, EMP1, ENG, ENOPH1, ETS2, F2RL1,
F8, FABP5, FABP7, FAM107A, FDFT1, FKBP9, FOSB, FOSL2, G0S2, GAB2, GADD45A, GDF15, GMDS, GOT1, GPM6B, GPX2, GPX3, GRN, GSTA4, GTPBP2, HBB, HBP1, HERPUD1, HK2, HMG20B,
HMGCS1, HMOX1, HSPA1A, HSPA2, HSPA5, HSPA6, HSPB8, HSPD1, IER5, IFRD1, IGFBP4, IGFBP6, IKZF1, IL1R1, IMPA2, INSIG1, ISG20, ITPR3, JAK1, JUN, JUNB, JUP, KDM5D, KLF2, KLF6,
KLF7, KLF9, KLHL24, KLK11, LBP, LCN2, LEPR, LPIN1, LPL, MAOA, MAP1A, ME1, MGLL, MID1IP1, MMP19, MTHFD2, MUC5B, MYBPC1, NAMPT, NDRG1, NEFM, NID2, NLGN4X, NMRK1, NPC1,
NPDC1, NQO1, NR4A1, NRCAM, PCK2, PDE4DIP, PDGFD, PDLIM1, PER1, PGGHG, PHGDH, PHLDA1, PIR, PLA2G2A, PLD3, PLIN2, PLXNB2, PMAIP1, PNMA2, POLR2I, PPDPF, PPP1R15A, PSAT1, PSMD2, PTP4A1,
PTPRE, PXMP2, R3HDM2, RAB11FIP1, RABAC1, RHOB, RNASET2, RPS4Y1, RPS6KA2, RTN2, RUBCNL, S100A8, S100A9, S100B, SAT1, SCD, SCN1B, SDCBP, SEL1L3, SERPINB1, SERPINB2, SERPINB9, SFN, SH3YL1, SLC15A2,
SLC16A6, SLC3A2, SLC7A1, SLC7A11, SLN, SOX10, SPATS2L, SPINT2, SQSTM1, STC1, SUPV3L1, SYBU, SYNM, TCTA, TENT5A, TFF3, TFPI, TGFBI, TGFBR2, THBD, TMEM176A, TMEM176B, TNIP1, TNNT1, TRAF3IP2,
TRIB3, TRIP10, TSC22D1, TSC22D3, TSPAN13, TSPAN14, TSPAN3, TTN, TUBB2A, TUBB2B, TXNRD1, UBE2B, UPP1, VPREB1, VWF, WDR13, XBP1, XPOT, XYLT1, ZFP36, ZNF589

Set: Phenothiazine
